Organism: Homo sapiens
Source: Enrichr library LINCS L1000 CRISPR KO Consensus Sigs
Set type: genes differentially expressed after knockdown, knockout, mutation or overexpression of the named gene
Resource: https://maayanlab.cloud/sigcom-lincs/#/Download

Up-regulated or higher (248):
PARM1, EAF2, TENT5C, FGFR3, HIP1, IL15, CD69, KRT81, MUC2, RWDD1, VIL1, LRRC19, ICA1, BPI, S100P, ATP10B, GPRC5A, OLFM4, CKS2, CALML4, SLC17A3, RMND1, LEFTY1, PLAT, DEFA4,
IL18, CD2, EPHB2, MAP7, CLCA1, PTK2, TG, CD48, LGALS4, JPT2, CEBPD, CTSS, COMP, PASK, NTS, NRGN, BAMBI, CEACAM5, DOCK10, CAPZA2, DUOX2, DHFR, TSNAX, ZBTB18, JMJD6,
NME4, PCYOX1, ZDHHC4, RNASE2, LY86, LY6G6D, IL7R, FABP1, SFXN1, FYB1, KCNJ15, RAB32, AGR2, RBM34, CDH17, DPYSL3, LRP2, SNRNP25, CDH1, PTGDS, GSAP, DCK, SLC27A2, MAP3K5, ALCAM,
ATP8B1, STN1, NPR3, GALC, MRPS33, NBL1, SRGN, ZNF721, SPINK4, APOC1, RPS4Y1, CEMIP, MCUB, RGS10, FUT8, CEACAM8, LSM5, ZG16, GPA33, TMEM38B, RPA3, BCL11A, AKR7A2, IKBKE, SLC39A8,
RARRES1, SCD, SKAP2, BCL7B, PPBP, SLC44A4, KRT20, HMGCS2, CYFIP2, NFU1, CTBP2, PSME1, USH1C, COTL1, RNF128, MAPT, PSPH, P2RX5, RNASE6, GALNT10, KCNQ1, CYBB, ITGB3BP, NKG7, TFF3,
CYP51A1, SEL1L3, GINS1, PTP4A2, ACKR3, PYCARD, DPEP1, CYTIP, PIGR, HPGDS, ACE2, EAPP, GPX2, MMP12, GZMK, CDX1, GLIPR1, PRTN3, ADAMDEC1, SERPINB6, PGLYRP1, LYL1, IL16, NPC2, PF4,
GSTO1, NKX2-1, FIS1, ADIRF, PLOD2, ERAP2, LTBP2, A1CF, CENPU, CDCA4, NTRK2, NIT2, MYB, PLAC8, PAK1, BAZ1B, BMP4, CTNNB1, CEACAM6, NEBL, EVI2A, FCGBP, CPA3, NXT1, CD27,
MAD2L1, NINJ2, AUTS2, PTP4A1, NDUFB5, CST7, ADD3, TFF1, TPO, SLC35A3, STIMATE, TPSAB1, CD52, CTSW, BTK, TIMM9, ATP8A1, SERPINE2, CSGALNACT1, LXN, TPSB2, PMP2, ELANE, RGS1, TRH,
NDRG1, MALL, CACNA2D2, GREM1, TCN1, APOBEC3G, BMX, TOR1AIP1, COMMD8, SPINT2, BRCA1, ERLIN2, SLC16A4, SIDT1, GPX1, POLE2, GNG10, TMEM243, ACOT13, RNASE3, SULT1B1, EIF1AY, EPHA1, CTSG, FAM162A,
RPA2, SPAG1, TOB1, MSRB2, SFRP4, NOX1, MGAM, ACAT2, SAMSN1, ASB13, CA12, ATRAID, PPA2, CETN2, LTBP1, HSBP1, FERMT1, BCL2A1, MPO, MZT2A, NCF4, GCA, LST1

Down-regulated or lower (242):
A2M, AACS, ACADVL, ACSL1, ACTA1, ACTC1, ADAMTS5, ADGRG2, ADGRL2, ADH1B, ADIPOQ, ADIPOR2, AKR1C2, ALB, ALDH1A2, ALDH7A1, AMOTL2, AMPH, ANPEP, APOD, AQP3, ARG2, ARHGEF40, ASPN, ASS1,
ATF4, ATP2A2, ATP2B4, ATXN1, AZGP1, BCAT1, BCHE, BTBD3, CADM1, CAMKK2, CAP2, CAV1, CCDC86, CCNG2, CDC20, CEBPB, CES1, CHRDL1, CKM, CLDN10, COL15A1, COL3A1, COL4A1, COL4A2, COL6A1,
COQ8A, CP, CPD, CRYAB, CS, CTNND1, CTSK, CTTN, CX3CR1, CYP26B1, DAPK1, DCN, DDX3X, DEFB1, DHRS2, DLC1, DSP, DUSP5, EGFL6, ELF4, EMP1, ENPEP, FADS3, FAM110B, FGA,
FGB, FGFR1, FGG, FGL1, FKBP11, FMOD, FNBP1, FRY, G0S2, GABRP, GAS2, GNAS, GOLGA8A, GOT1, GPC3, GPM6B, GPNMB, GPRC5B, GULP1, HLF, HNMT, HOMER1, HSD17B2, HSPA1A, IER5,
IFI27, IFI44L, IGF1, IL1R1, INAVA, INHBB, INPP5A, ISG15, ITGA6, ITIH5, JAK1, KLHL41, KLK11, KMO, KMT5B, KRT14, KRT23, LDB2, LMO4, LPL, LRP12, LUM, MAEA, MAGEA1, MAGEA12,
MAGEA3, MAGEA6, MARK4, MCOLN1, MEIS1, MEIS2, MFAP5, MGLL, MMP2, MOXD1, MPPED2, MT1E, MT1M, MUC16, MX1, MYBPC1, MYL1, MYL2, NBEA, NCALD, NES, NFATC3, NID1, NRP1, NXN,
OBSL1, OGT, OLFML3, OSR2, OXTR, PAFAH1B1, PALMD, PAPSS1, PDE4DIP, PDZD2, PEG10, PEG3, PERP, PI4KA, PICALM, PKP1, PLBD1, PLCB1, PLD3, PLEKHA5, PLIN2, PLK2, PLLP, PLXNA1, POSTN,
PPL, PTCH1, PTN, RAMP1, RBP1, RDX, RELN, REV3L, RGCC, RGL1, RRS1, RTN2, RTN4, SASH1, SCGB1D2, SCGB2A2, SEC14L1, SELENOP, SEMA3C, SEMA4C, SERPINA5, SERPINB2, SERPINF1, SH3GLB2, SLC35G2,
SLIT2, SMAD1, SMPX, SNCA, SPON2, SPRED2, SPRY1, SSBP2, SST, SSX1, TACSTD2, TBC1D8, TENT4A, TFAP2C, TGFBI, TGFBR3, THBS4, TIMP3, TLE1, TM9SF3, TMPRSS3, TMSB15A, TNFAIP2, TNNC1, TNNC2,
TNS1, TNS3, TRIB3, TRPS1, TTN, TUBB2A, TUBB2B, TWIST1, UBE2S, UCP2, VPS72, VTCN1, WDR26, XPO7, YBX3, YES1, ZBTB35

Gene set: NECTIN2
